Organism: Mus musculus (genes given as human orthologs)
Source: Harmonizome dataset RummaGEO Gene Perturbation Signatures
Set type: gene perturbation
Association: gene-gene perturbation associations by differential expression of genes across RNA-seq samples from NCBI GEO
Measurement: gene expression by RNA-seq

Increased expression (378):
ABCB1, ABCE1, ABITRAM, ABTB2, ACBD3, ACTN1, ADAMTS4, AEN, AFAP1L2, AFG2A, AHCTF1, AKIRIN2, ALKBH1, ANGPTL8, ANKRD1, ANKRD17, AREG, ARID5A, ARIH2, ASAP3, ASH1L, ATF3, ATG16L2, ATP13A3, BCL10,
BCL3, BDKRB1, BIRC2, BMAL1, BRIX1, BRWD1, BTAF1, BTG1, BUB1, C11orf96, CA13, CAMK2D, CCDC86, CDK12, CDKN1A, CH25H, CHAMP1, CISH, CLASP1, CP, CREB5, CSNK2A2, CTPS1, CTSB, CUL3,
CXCL16, CYLD, CYP7B1, DDX21, DDX24, DDX27, DIDO1, DNAJA3, DNAJC11, DNAJC21, DNAJC25, DONSON, DPH5, DTX4, DUSP10, DUSP16, DZIP3, EARS2, ECHDC1, EFCAB3, EGFR, EGR1, EGR4, EIF2B3, EIF3D,
EIF5, EIF5B, ELF1, ELF3, EPC1, EPHA2, ERRFI1, ETF1, FAM110B, FAM120B, FASTKD2, FH, FILIP1L, FLG, FLRT3, FOS, FOSL2, FOXJ3, FSAF1, FZD5, GADD45B, GADD45G, GDNF, GFPT2, GNA13,
GNL2, GNL3, GPATCH4, GPC6, GPRC5D, GSPT1, H1-1, H1-2, H1-4, H2AC4, H3-3B, HAPLN3, HAUS3, HEATR1, HEPHL1, HIF1A, HIVEP2, HK2, HNRNPM, HNRNPU, HPX, HS6ST1, HSD17B7, HSPA4, HSPA9,
HSPBAP1, HSPD1, IBTK, IFRD1, IGF2BP2, IKZF4, IL11, INKA2, INO80, INTS6, ISG20L2, ITGAV, ITIH3, JRK, KLF6, KPNA4, KRI1, LATS1, LELP1, LEO1, LIF, LITAF, LRATD1, LRIG1, LRRC41,
LTV1, LUC7L, LYPLA1, LYST, MAP2, MAP3K14, MARCHF5, MARS2, MDM2, MDN1, MED13, MEDAG, MEMO1, METTL16, METTL2A, MIOS, MRM3, MRPL15, MRPL17, MRPL19, MRPS27, MRPS7, MSR1, MTNR1B, MYBBP1A,
MYC, NAA15, NAA16, NAA25, NAA50, NABP1, NAIF1, NDUFAB1, NEK6, NFIL3, NFKB2, NFX1, NHLH1, NLE1, NOC3L, NOL10, NOL11, NOL8, NOLC1, NOP14, NOP2, NOP58, NPAS2, NR4A3, NRG1,
NUCLEOLIN, NUDT4, NUP153, NUP50, NUP98, ODC1, ORM1, OSMR, PARP3, PATL1, PCDH10, PDE12, PDK4, PGD, PHLDA1, PIGN, PKNOX1, PLAA, PNRC1, POP1, PPIG, PPM1G, PPP1R10, PPP1R15A, PPP2R2A,
PPP4R2, PPP4R3A, PRDM2, PRELID3B, PRMT3, PRMT7, PRPF38B, PSD, PSMD11, PSPC1, PTCD3, PTGES, PTP4A1, PTPN2, PTRH1, PUM3, PWP2, RAB3GAP2, RARS2, RBM19, RBM25, RBM26, RBM27, RBM34, RBM5,
RBM6, RBPJ, RELA, RELB, RESF1, REXO2, RGS8, RHBDF2, RHOU, RLF, RND1, RND3, RNF122, RPL5, RRN3, RRP12, RRP15, RRP8, RSL1D1, SACK1G, SBNO2, SDAD1, SDE2, SECISBP2, SENP2,
SERPINB2, SET, SF3B3, SFPQ, SLC20A1, SLC25A1, SLC25A25, SLC25A3, SLC26A1, SLC39A14, SLC7A11, SLC7A6, SLC7A6OS, SMAD3, SMNDC1, SMYD5, SNRNP40, SOCS3, SPMIP1, SPON2, SPTY2D1, SQLE, SRSF11, SRSF6, SRXN1,
STAT3, STEAP4, STIP1, STX11, SUPV3L1, SYNDIG1, SYT12, TANK, TASOR2, TBC1D14, TBL3, TCERG1, TENT2, TGIF2, TGM1, TGS1, THADA, THBS1, THOC6, THUMPD1, TIAL1, TIMP1, TNFAIP3, TNFRSF10B, TNFRSF12A,
TNFRSF9, TNFSF15, TOP1, TP53BP1, TPR, TRAF1, TRAF2, TRIB1, TSR1, TUT1, TXLNG, TXNDC11, TXNRD1, UBAP1, UCHL3, URB1, URB2, USP24, USP38, USP7, UTP18, UTP20, UTS2R, VMP1, WDR26,
WDR4, WDR43, WDR5, WDR74, WDR75, WDR77, WSB1, XPO5, YTHDC1, YTHDF2, YTHDF3, ZBTB17, ZBTB21, ZBTB24, ZC2HC1B, ZC3H7A, ZFP36, ZHX2, ZMYND15, ZMYND19, ZNF263, ZNF507, ZNF593, ZNF827, ZNHIT6,
ZSCAN22, ZSWIM4, ZSWIM6

Set: GSE199606_3_v_4_csf2_mouse
wt 0h lung sex female strain c57bl/6n untreated time (h) 0 wild type cells vs ko 12h lung sex female strain c57bl/6n treated ricin time (h) 12 csf2ra / cells (RummaGEO, )
Study: GSE199606
Link: https://rummageo.com/term-search?q=GSE199606
